TMEM106A
Homo sapiens, CM4AI KOLF21J CRISPRi Gene Perturbation Atlas, Harmonizome

Up-regulated genes (276):
ABCA4, ABCC3, ABCC9, ABHD14B, ABI3BP, ABLIM3, ACBD3, ACRBP, ACTA1, ADAM12, ADAMTS9, ADGB, ADGRD1, ADRA2B, AGT, AGXT2, AK4, ALOX15, ALX1, AMER2, ANKRA2, ANKRD2, ANKRD30B, ANKRD34A, ANKS4B,
ANKS6, ANXA1, ANXA8, ANXA9, APBB3, APOH, ARHGEF15, ARPC1A, ARSF, ASCL1, ATOH7, B3GNT9, BLNK, BTNL8, C11orf96, C20orf202, CA11, CABP4, CALHM3, CALY, CAPSL, CARD6, CATSPERD, CCDC184, CCDC68,
CDHR2, CELF3, CEP295NL, CES3, CFAP141, CFAP54, CHRD, CIB4, CIBAR2, CKMT1B, CLIC5, CNTN5, COL28A1, COX6A2, COX7A1, CRIP2, CRTAM, CYP4X1, CYP4Z1, DDX55, DISP2, DNAH8, DNAJC5G, DOK7, DUOXA1,
DYNAP, E2F6, EGFL6, EIF3CL, EOLA1, EPOP, EPYC, FAM107A, FAM131B, FAM161B, FAM186A, FAM240A, FAM78B, FBXO32, FCN3, FERMT2, FNDC7, FNDC8, FOXI3, FOXL2, FZD9, GALNT5, GBP3, GDF9, GFY,
GHRHR, GKAP1, GLRB, GLRX5, GNA15, GOLGA6L7, GRIN1, GYS2, HAPLN2, HBG2, HCRT, HEPHL1, HHAT, HJV, HP1BP3, HSD3B7, IFIT1, IGSF22, IL32, IQCJ, ITIH6, JPH2, KCNE1, KCNH3, KCNK13,
KHDC1L, KHDC3L, KIF9, KLHDC7A, KLHL31, KRT86, KRTAP13-4, LAMP3, LGI2, LIPH, LIX1L, LMNTD1, LONRF2, LRATD1, LRRC72, LRRIQ4, LYPD6B, LYST, MAP3K19, MAP3K8, MATCAP2, MEX3D, MITF, MMP17, MRPS5,
MSC, MXRA5, MYF5, MYO18A, MZB1, NAA10, NAP1L5, NELL1, NHSL3, NLRP1, NPAP1, NR2F6, NRBF2, NRK, NT5C2, NT5E, NTMT2, NTN5, NUDT18, NUMA1, NUP54, NXPH3, OR13H1, OR14A16, P2RY6,
PACRG, PANO1, PATE4, PAX3, PCDHAC1, PCDHGB1, PCDHGB5, PCP4, PDLIM7, PEX12, PGAM2, PHLDB3, PHYHIPL, PLET1, PLK5, POLR2J2, POU3F4, PRH1-TAS2R14, PRR35, PRR36, PRR5, PRSS36, PSAPL1, PVR, RBM20,
RC3H1, REN, REP15, RIT2, RNASE1, RNF113B, RNF17, RP1, SACK1A, SAP25, SAPCD2, SASS6, SAXO5, SCARF1, SEC23B, SEMA7A, SERPINB8, SERPINE3, SH3BP4, SHISA3, SLC10A4, SLC25A41, SLC26A4, SLC2A2, SLC31A2,
SLC39A4, SLC46A3, SMN1, SPATA46, SPINK14, SPINT2, SPMIP9, SPTLC2, ST6GALNAC2, STAC3, STMND1, STYXL2, SV2B, TACR2, TANK, TASOR, TBX15, TCF21, TEKTL1, TEX12, TMEM102, TMEM114, TMEM120B, TMEM151A, TMEM74B,
TMOD4, TP53AIP1, TPH1, TPTE, TRHR, TRPC7, TSHR, TSPAN16, TTC22, TTC9, TUBG1, UBE2D3, UBTD2, UGT1A8, UNC5CL, UPK1B, VASH2, VIT, VSTM2A, WDR11, WDR87, WNK4, WWP2, ZACN, ZNF365,
ZNF648
